LJP007 HCC515 24H-pazopanib-10
Homo sapiens, Enrichr library LINCS L1000 Chem Pert

Set type: genes differentially expressed after treatment with a drug or compound
Resource: https://clue.io/

Up-regulated or higher (51):
- ACOX2 (acyl-CoA oxidase 2)
- ADORA2B (adenosine A2b receptor)
- AKAP12 (A-kinase anchoring protein 12)
- ALDH2 (aldehyde dehydrogenase 2 family member)
- ARHGEF2 (Rho/Rac guanine nucleotide exchange factor 2)
- ASNS (asparagine synthetase (glutamine-hydrolyzing))
- BEX1 (brain expressed X-linked 1)
- BNIP3L (BCL2 interacting protein 3 like)
- CEACAM6 (CEA cell adhesion molecule 6)
- CHIC2 (cysteine rich hydrophobic domain 2)
- CSTA (cystatin A)
- CTSE (cathepsin E)
- CTSL (cathepsin L)
- DNAJC12 (DnaJ heat shock protein family (Hsp40) member C12)
- DUSP5 (dual specificity phosphatase 5)
- DUSP6 (dual specificity phosphatase 6)
- EIF4EBP1 (eukaryotic translation initiation factor 4E binding protein 1)
- EIF5A (eukaryotic translation initiation factor 5A)
- FLRT2 (fibronectin leucine rich transmembrane protein 2)
- FOSL1 (FOS like 1, AP-1 transcription factor subunit)
- GPATCH8 (G-patch domain containing 8)
- GPX3 (glutathione peroxidase 3)
- IFI44 (interferon induced protein 44)
- IFITM1 (interferon induced transmembrane protein 1)
- IGKV1-5 (immunoglobulin kappa variable 1-5)
- IGKV4-1 (immunoglobulin kappa variable 4-1)
- ITPR3 (inositol 1,4,5-trisphosphate receptor type 3)
- JARID2 (jumonji and AT-rich interaction domain containing 2)
- LDLR (low density lipoprotein receptor)
- LMOD1 (leiomodin 1)
- MAP1B (microtubule associated protein 1B)
- ME1 (malic enzyme 1)
- MTHFD2 (methylenetetrahydrofolate dehydrogenase (NADP+ dependent) 2, methenyltetrahydrofolate cyclohydrolase)
- MYH11 (myosin heavy chain 11)
- NR0B1 (nuclear receptor subfamily 0 group B member 1)
- PHLDA1 (pleckstrin homology like domain family A member 1)
- PLAC8 (placenta associated 8)
- PON3 (paraoxonase 3)
- PPP1R3C (protein phosphatase 1 regulatory subunit 3C)
- PRKCA (protein kinase C alpha)
- PRSS8 (serine protease 8)
- PYCR1 (pyrroline-5-carboxylate reductase 1)
- RGS1 (regulator of G protein signaling 1)
- SCG2 (secretogranin II)
- SPP1 (secreted phosphoprotein 1)
- SRPX (sushi repeat containing protein X-linked)
- STX1A (syntaxin 1A)
- SYNM (synemin)
- TGM2 (transglutaminase 2)
- TM4SF1 (transmembrane 4 L six family member 1)
- WNK1 (WNK lysine deficient protein kinase 1)

Down-regulated or lower (85):
ACSL1, APOBEC3B, ASPM, ASPN, ASRGL1, ATP1B3, BARD1, BIRC5, CCL2, CCNA2, CCNB2, CDC20, CDC45, CDCA8, CDK1, CDKN3, CENPA, CENPF, CENPU, COBLL1, COL5A2, CPA3, CXCL14, DLGAP5, DNAJC9,
DTL, DTX4, ENOPH1, EZH2, FANCI, FEN1, FGFR3, GINS2, GPM6B, GTSE1, H2AX, HMGB3, HSPD1, ID3, IMPA2, KIF14, KPNA2, KRT17, MCM6, MFAP5, MKI67, MYB, NCAPG2, NFIB, NUSAP1,
PBK, PDLIM1, PI3, PLK1, PPIC, PRC1, RAD23B, RRM2, SCGB1D2, SCGB2A2, SERPINA1, SFRP4, SHCBP1, SLC27A2, SMC4, SNX10, SPINK1, TACC3, TAGLN, TFAP2A, TIMP3, TOP2A, TPSAB1, TPSB2, TPX2,
TUBB3, TUBB4B, TYMS, UBE2S, VCAN, WASHC4, YKT6, YWHAH, ZIC1, ZWINT
